# CB-20-ND22_10uM

Organism: Homo sapiens
Source: Harmonizome dataset NIBR DRUG-seq U2OS MoA Box Gene Expression Profiles
Set type: drug perturbation
Association: gene-drug perturbation associations by differential expression of gene following drug perturbation
Measurement: gene expression by RNA-seq

Dose=10uM, (2S)-2-[[(2S)-2-[[cyclohexylmethyl(hydroxy)phosphoryl]amino]-4-methylpentanoyl]amino]-3-(1H-indol-3-yl)propanoic acid, Endothelin-Converting Enzyme (ECE) Inhibitors targeting ECE1, ECE2 (Novartis, 10028014)

Increased expression (2):
DHRS2, MYL2

Link: https://pubchem.ncbi.nlm.nih.gov/compound/10028014
